Organism: Homo sapiens
Source: Enrichr library LINCS L1000 Chem Pert Consensus Sigs
Set type: genes differentially expressed after treatment with a drug or compound
Resource: https://maayanlab.cloud/sigcom-lincs/#/Download

Up-regulated or higher (248):
PPIF, SLC7A1, GBE1, UTP18, PDLIM4, IL6R, LGALS4, TUBB2A, ZW10, GLA, PTHLH, CLIP1, SIRPA, ELANE, CRK, SRGN, S100A12, MAP3K8, MAFB, DNAJB6, G0S2, KAT2B, SH3GLB1, GRN, FLT3,
MINPP1, ANPEP, GPC3, P2RY14, CTSV, APC, KRT2, SLC75A1, CASP2, MAN2A1, TRIM29, DDX21, NAMPT, ATP6V1C1, CLC, EXOSC4, EXOC5, NEDD4, SREK1IP1, ITPRID2, CXCL6, KRT14, IFI30, GASK1B, PKP1,
AKR1C3, GPX2, ADGRL2, CALML5, ID4, S100A8, COL4A5, SOX9, NID1, TGFBR3, PTRH2, PSTPIP2, SLC39A6, REXO2, RAB11FIP1, RNH1, TBX3, PRTN3, LCE2B, AGT, FGL2, AKR1B10, ITGA7, ITGA6, ANKRD12,
TUBD1, KRT5, RORA, SPTBN1, MXI1, AK4, BAZ1A, ZNF91, SPHK1, SNAPC3, SERPINA1, KLK5, DMD, SERPINB7, ADH1B, SPRY2, DSG3, SERPINB5, SRSF1, KANK1, S100A9, ANKRD10, BTG3, RNASE2, MT1X,
GSAP, KLHL21, STUB1, ASAP1, CXCL5, ENPP2, LYST, TMEM70, BTG1, GCLM, GRAMD2B, TGFBR2, LGALS3, LYZ, EDNRB, STK17A, GCLC, CNDP2, SLC16A1, SLC2A1, CYBRD1, SLPI, MNDA, BEX1, SOWAHC,
COL4A2, JCHAIN, PDCD6IP, CRYBG1, CASP1, HPGD, SLC30A1, ACSL4, MGLL, HSPH1, FABP1, LRIG1, DUSP3, CAST, IFNGR1, DNTTIP2, GAS6, FEZ1, PTPRZ1, MED13, HS2ST1, PPP2R1B, DDX10, ASPH, TMEM259,
WNT5A, IL1R2, TYMP, CYBB, HSPA4L, SFRP1, SLC6A15, SPRR1B, FARSA, DSC1, AKR1C1, FKBP5, PUF60, GRIA2, CAMK2N1, MT1HL1, MT1G, TLR4, SPART, CA2, RNASE3, AREG, CTSS, PALMD, KRT15,
PPARG, TRH, VSNL1, PFKFB3, IFRD2, AGTR1, MAPK6, CSRP1, AZGP1, ODAM, TANK, AGPS, TNFRSF12A, ARG1, SNTB1, ME2, CHI3L1, MMD, RELB, USP12, AZU1, CD59, FABP4, CDSN, DIXDC1,
PAK1, COXFA4L2, HOXB6, ACKR3, CLIC5, BMP2, AKR1C2, TSPAN7, TFAP2A, DNAJA3, TACSTD2, MET, FABP5, KCTD12, JMJD6, KRT17, AQP9, CA12, CDK6, LIMA1, FCN1, KRT16, CADM1, HMOX1, TACC1,
FCGR3B, DNM1L, FCER1A, RBM7, DNAJB4, CD36, GPR88, CALML3, CCL20, MT1H, PLAT, GATA2, UBE2A, COL17A1, SELENOP, PIGR, TLK2, NRCAM, CTSG, ERC1, KLK11, SPRY1, CEBPB

Down-regulated or lower (244):
NID2, PAEP, MARCKSL1, MED13L, TFAP2C, SFRP4, ANXA6, PXDN, COL11A1, LRRC15, MYL6B, S100P, MUC4, WT1, PEG3, SYT1, PDGFRL, THBS1, EPYC, FIS1, PIMREG, PRSS8, MLF1, RPH3AL, DLD,
MGP, CHD3, ISYNA1, CD52, LAMB1, TBL1X, MB, NR2F6, ADGRF5, CHST15, PLXNB2, DCN, ABCC10, SERPINF1, CLDN7, HOXC10, COMP, ADGRG6, PDGFRA, AOPEP, CNPY3, ARG2, RPS6KA2, ENPP1, CCN2,
SYT17, VPS28, ZDHHC7, RBFOX2, F5, TSPAN13, KCNJ16, GALNT7, GNMT, HPSE, SLC27A3, PTPN13, PLEKHO1, MTA1, NDUFB5, FADS1, LGALS1, ALDH3B1, GPC4, CHAC1, TIAL1, SIX2, GALNT11, PCOLCE, NXN,
FXYD5, SUSD4, KIF1A, MAOB, TAX1BP3, FAM171A1, TFPI2, SEMA5A, R3HDM2, SLC35E2B, PODXL, RNF5, SDF2L1, CRISPLD2, PTGIS, CTNND1, ACTA2, BPIFA1, PTN, ODC1, STK26, ESRP1, CD99, TIE1, BRINP3,
TOX, OLFML3, TLE2, KCNS3, THBS2, HMGN2, GLS2, ALDH1A3, EPCAM, PCSK1, BLNK, RCN1, SIX1, PFDN4, STX1A, BARD1, MUC5B, LGMN, BZW2, MOXD1, EFHD1, DPYSL3, PHLDA2, ARHGAP29, SCN3A,
GALNT6, ZFPM2, APOD, KRT19, TMSB15A, DNAJC12, GAS1, MLPH, COL10A1, COL9A2, AKR1A1, GOT1, TMC5, HLA-DMB, SMARCC1, HMGN1, PAN2, TNNT1, MID1IP1, CANT1, FST, PRUNE2, HOXC6, DKK1, CEP57,
HMGN3, CCN1, MDK, COPZ1, CDH6, CEACAM6, DDIT4, CIRBP, STS, IL11RA, FPGS, CLIC1, GALNT12, MUC5AC, COTL1, OARD1, ASCL1, PDIA3, LUM, MRPS2, ISOC2, SEMA4C, CDKN1B, FXR1, LY6E,
EDF1, KRT18, CEMIP, ACOX2, CTSK, GPR107, PROM1, NVL, HMGB2, RGS1, OSR2, SREBF1, POMZP3, OS9, SARAF, KDELR3, CRABP2, NCKAP1L, GLDC, PLAAT4, NMU, RGS10, CEACAM5, EVI2A, MDC1,
MAN1C1, CCNG1, AKAP12, GOLM1, SULF1, ANXA10, MXRA5, CCNB1IP1, ARMCX6, ADGRG2, CRELD2, TSPAN1, PEG10, SCNN1A, MICAL2, GULP1, SHTN1, RAD23B, ARHGDIB, AEBP1, FKBP11, AHCY, AKAP9, AGR2, EPHA4,
CCNB1, SOX11, KLF2, RPL12, CITED2, FBXL12, SIM2, USP18, BTN3A2, MYO6, DLST, ISG15, WWOX, OCEL1, VCL, ASS1, GNAS, PLAC8, DLC1

Gene list: CD-00491SC
